Organism: Homo sapiens
Source: Enrichr library L1000 Kinase and GPCR Perturbations
Set type: genes differentially expressed after knockdown, knockout, mutation or overexpression of the named gene
Resource: https://clue.io/

Up-regulated or higher (300):
ABCB11, ABI2, ACSL1, ACTL7B, ACTR8, ADAM2, ADAMTS20, AFF3, AKAP17A, ANKLE2, ANO3, AP2B1, ARHGEF10L, ASCL3, ASIP, ATP6V0A2, B3GALT4, B9D1, BBS1, BLVRA, BMAL2, BMP10, BPNT1, BRD7P3, BTN3A2,
C13ORF41, C5AR2, C9orf78, CADPS, CALCA, CALM2, CAMKK2, CASP2, CCDC7, CCDC9, CCDC93, CCHCR1, CDHR5, CDK5RAP1, CDKL5, CELA2A, CELA3B, CENPE, CFAP70, CHRM3, CHRNA2, CMKLR2, COX7C, CPT1A, CRHR1,
CRYAB, CTAGE1, CTDSPL, CYP26B1, CYP2C8, DAAM2, DAB1, DIDO1, DKFZP434C153, DNAI4, DNASE1, DOK1, DUX4L8, DVL3, EDA2R, EIF5B, ELMO2, EMC3, ENTPD3, EVC, EXOC6B, F2RL3, FAM114A2, FAM120C, FAM182B,
FAN1, FANCA, FBXW10B, FDPS, FGF21, FKBP9, FOXRED2, G6PC1, G6PC2, GABARAPL3, GAD2, GFRA2, GK2, GML, GNAI3, GP6, GPR88, GRAMD2B, GRK1, HABP4, HAND2-AS1, HMHB1, HNRNPA3P1, HS2ST1, HSD3B1,
HTR2A, HTR5A, HUNK, HUWE1, IFT25, IGHG1, IL23A, INSIG2, IQCK, ITSN1, KANSL3, KATNIP, KCNA4, KCND2, KCNE2, KCNJ5, KLHL35, KRT33A, KRT38, KRTAP5-9, LAIR1, LARGE1, LARP7, LCMT2, LINC00474,
LOC100130741, LOC100131298, LOC100131510, LOC100506571, LOC339290, LOC441601, LOC79015, LRRC42, LSG1, LTN1, LYZL6, MADCAM1, MALT1, MATR3, MC5R, MCMBP, MDK, MECOM, MED16, MIA2, MICB, MOCS3, MRPL28, MSL3, MTMR9,
MTTP, MUC7, NACA2, NECTIN3, NEK11, NELFE, NEURL1, NEUROG1, NOL10, NOP2, NOX3, NUDT7, NUP160, OAT, OR3A2, OR7E156P, PAIP1, PAK4, PAK6, PARP3, PARVA, PASK, PCDH11X, PCDHA2, PCDHGB6,
PDE8A, PDIA2, PHF20, PHLDB1, PIEZO2, PLCG1, PLSCR3, PNLIP, PNLIPRP1, PNPLA2, POLG, POP1, POU4F2, PPP3R1, PRDM13, PSG1, PSG4, PSPC1, PTK6, PURA, PUS3, PYGO1, RAB11FIP1, RAD9A, RALGAPB,
RASAL2, RBM22, RC3H2, RCC1L, REG1CP, REST, RFX2, RGS14, RGS7, RIC8B, RIT1, RPL3, RPS17, RRAS2, RWDD2A, S100G, SACM1L, SAMD4B, SAT1, SCARB2, SCTR, SCYL3, SEC14L2, SEMA4A, SEMA4F,
SEMA6D, SH2B1, SHCBP1L, SLC16A7, SLC1A5, SLC25A17, SLC49A3, SLC5A3, SLC7A9, SLCO1A2, SMAD4, SMG1, SNAI2, SORBS2, SORBS3, SPAM1, SPIN2A, SPTBN5, SRC, SRSF2, STATH, STMN3, STXBP1, SUGP1, SWAP70,
TAF6, TAS2R4, TAS2R7, TBCC, TBX21, TBX6, TEAD3, TH, THOC7, THPO, TLL1, TM4SF5, TMEM186, TMEM238L, TMEM267, TNFRSF14, TNFSF15, TOPORS, TRAV8-3, TRGV5, TRIM17, TRPC4, TUBGCP2, UBB, UBFD1,
UNC5C, UPF3A, URB1, USP33, UST, VCX2, WDR5B, WHR1, XPA, YWHAB, ZBTB5, ZCCHC14, ZFP64, ZFTA, ZIC4, ZKSCAN5, ZNF205-AS1, ZNF221, ZNF335, ZNF343, ZNF355P, ZNF471, ZNF613, ZNF639, ZSCAN16

Down-regulated or lower (300):
AAMP, ABCD4, ABHD10, ACIN1, ACR, ADARB2, ADCY1, ADCY8, ADI1, ALDH5A1, ANKRD40CL, AOC3, AP5S1, ARFIP1, ARL4C, ATP2B1, ATP9A, ATPAF2, BCAT2, BET1L, BMP3, BMP8A, C14ORF56, CACNA1B, CANT1,
CARD9, CASC3, CCDC82, CCT5, CD101, CD58, CD8B, CDH15, CDHR2, CDK13, CDK20, CEACAM21, CEP57, CHD1L, CHML, CHST5, CIITA, CLASP2, CLCN6, CLTCL1, CNNM2, CNTNAP1, COG7, COL13A1, COL21A1,
COPS7A, CREB1, CRELD2, CSF2, CSTPP1, CWH43, CYP3A43, DAPK2, DCAF8, DCAKD, DEF6, DENND2A, DGKE, DHX34, DISC1, DLG3, DNAH9, DNAJC8, DRD2, DUSP13B, DYNC1LI2, EEF1A2, EEF1AKMT2, EEF2, EIF2D,
ELK4, ENDOD1, ETV1, ETV3, EXPH5, EXTL1, F2RL2, FARS2, FHL3, FJX1, FLJ11710, FOXA2, FOXD3, FUT5, GADD45G, GAL3ST4, GBP2, GJA1, GLMN, GOLGA1, GPR25, GPR31, GPRASP3, GRM8, H3C1,
H4C7, HBEGF, HDAC11, HGF, HIF1A, HIF1AN, HMGCS2, HOOK2, HOXD12, HTR7P1, HUS1, IL17RA, ING2, INSR, IRGC, KBTBD11, KCNC3, KCNIP2, KCNN2, KCNQ1DN, KDM1A, KIF21B, KIFAP3, KLK15, KRT18,
KRT23, KRT81, KRT9, LAIR2, LBX1, LCP2, LDB3, LDHAL6B, LFNG, LGALS4, LHX5, LILRA4, LILRP2, LIMK1, LINC01565, LMBR1L, LOC100508797, LOC145678, LOC646934, LOC729164, LTB4R, LTC4S, MAP3K13, MAP3K5, MAP6D1,
MECR, MEF2D, MEP1A, MEST, METTL8, MICALL2, MLPH, MMP25, MMP3, MOS, MRM3, MRPL4, MTMR8, MTUS2, MUC3B, MVB12B, MYH6, MYOZ3, NAGK, NCKIPSD, NDOR1, NDUFA8, NECTIN1, NEK3, NME8,
NOC4L, NOX1, NRTN, NT5E, NUP107, NUP37, NYX, OLFML2B, OPN1SW, OR10C1, OR7E24, ORC3, OSM, OTUD7B, P3H2, PACRG, PARPBP, PCDHB11, PCDHB6, PHACTR4, PHF2, PHF3, PHKG1, PITX3, PLCB2,
PLEKHH3, PLEKHM1, POLR3G, POU2F2, POU6F1, PPIE, PPOX, PPP2R2D, PPP2R5A, PRF1, PRMT3, PRPH2, PRRG2, PSMD12, PSMD13, PSMD2, PSMD6, PTPN22, PTPRE, PYCR3, RAB3D, RACK1, RARA, RAX, RBM34,
RBM5, RECQL5, RESF1, RHD, RHOQ, RITA1, RNASE3, RNASEH2A, RNF186, RPA1, RPL7A, RPL9, RPS13, RPS3A, RTEL1, SARS1, SCAMP4, SCAND2P, SCAPER, SCG2, SEMA7A, SEPTIN4, SERPINB10, SHANK1, SHC3,
SHH, SKP2, SLC16A1, SLC25A42, SLC26A1, SLC38A1, SLC67A1-AS, SNRNP200, SNX7, SOAT2, SOCS3, SPATA2, SPHK1, SPMAP2, SSTR1, ST14, STN1, STUB1, SYT11, TACC2, TARS2, TBC1D22B, TBKBP1, TBX4, TCP10L3,
TENT4A, THSD7A, TOMM70, TOPBP1, TOR1B, TPR, TPSD1, TRAPPC12, TRIL, TRMT61B, TSSK2, TTLL5, TUBAL3, UBE2J1, UCP3, UFC1, UGGT1, UROD, WNT8B, XDH, ZC3H11A, ZFP36L2, ZMYM6, ZNF440, ZZEF1

Set: MRGPRX1 knockdown 96h HCC515
